BRD-K45542189_-666_HEPG2_6.0_h_10.0_um
Homo sapiens, Harmonizome dataset LINCS L1000 CMAP Signatures of Differentially Expressed Genes for Small Molecules

Set type: small molecule perturbation
Association: gene-small molecule associations by differential expression of gene following small molecule perturbation
Measurement: gene expression by L1000 assay

Increased expression (29):
- 1060P11.3
- ALDH1A1 (aldehyde dehydrogenase 1 family member A1)
- APOD (apolipoprotein D)
- BIK (BCL2 interacting killer)
- CCNE2 (cyclin E2)
- COL3A1 (collagen type III alpha 1 chain)
- CPVL (carboxypeptidase vitellogenic like)
- CRIP1 (cysteine rich protein 1)
- CRYAB (crystallin alpha B)
- DEFB1 (defensin beta 1)
- EAPP (E2F associated phosphoprotein)
- FAM107A (family with sequence similarity 107 member A)
- FUCA1 (alpha-L-fucosidase 1)
- IL1R2 (interleukin 1 receptor type 2)
- KDELR3 (KDEL endoplasmic reticulum protein retention receptor 3)
- LTF (lactotransferrin)
- MXRA8 (matrix remodeling associated 8)
- MYB (MYB proto-oncogene, transcription factor)
- NPC2 (NPC intracellular cholesterol transporter 2)
- PDZK1 (PDZ domain containing 1)
- PER2 (period circadian regulator 2)
- PIP (prolactin induced protein)
- POSTN (periostin)
- RBP1 (retinol binding protein 1)
- RCAN1 (regulator of calcineurin 1)
- RRAGD (Ras related GTP binding D)
- SELENOP (selenoprotein P)
- SERPINF1 (serpin family F member 1)
- TUBB2A (tubulin beta 2A class IIa)

Decreased expression (32):
AMIGO2, ANXA10, C6orf62, CD44, CLIC4, CPA3, FHL1, GCH1, GNAS, GRIA2, GUCY1A1, HEY1, HPCAL1, HSPA4, ID1, KLF4, KLF5, LIMCH1, MAP7, NNMT, PAM, PRAME, RAPGEF4, RGCC, RNF167,
SEL1L3, SGK1, SLC38A2, SST, STX1A, TSPAN12, ZNF586
